CPC012 A375 6H-BRD-K68588778-10.0
Homo sapiens, Enrichr library LINCS L1000 Chem Pert

Set type: genes differentially expressed after treatment with a drug or compound
Resource: https://clue.io/

Up-regulated or higher (70):
- ADAM10 (ADAM metallopeptidase domain 10)
- ADAM23 (ADAM metallopeptidase domain 23)
- ADCY2 (adenylate cyclase 2)
- ADH5 (alcohol dehydrogenase 5 (class III), chi polypeptide)
- AK2 (adenylate kinase 2)
- AKT3 (AKT serine/threonine kinase 3)
- APOE (apolipoprotein E)
- APPBP2 (amyloid beta precursor protein binding protein 2)
- ARHGAP33 (Rho GTPase activating protein 33)
- ASRGL1 (asparaginase and isoaspartyl peptidase 1)
- ATP2A3 (ATPase sarcoplasmic/endoplasmic reticulum Ca2+ transporting 3)
- ATP2B1 (ATPase plasma membrane Ca2+ transporting 1)
- B9D2 (B9 domain containing 2)
- C2CD5 (C2 calcium dependent domain containing 5)
- CADM4 (cell adhesion molecule 4)
- CARMIL1 (capping protein regulator and myosin 1 linker 1)
- CBLL1 (Cbl proto-oncogene like 1)
- CCKAR (cholecystokinin A receptor)
- CCL19 (C-C motif chemokine ligand 19)
- CCL25 (C-C motif chemokine ligand 25)
- CCND1 (cyclin D1)
- CD40 (CD40 molecule)
- CDC42SE1 (CDC42 small effector 1)
- CDH3 (cadherin 3)
- CEP72 (centrosomal protein 72)
- CEP76 (centrosomal protein 76)
- CFI (complement factor I)
- CHKB (choline kinase beta)
- COL8A2 (collagen type VIII alpha 2 chain)
- CRBN (cereblon)
- CXXC1 (CXXC finger protein 1)
- CYP2J2 (cytochrome P450 family 2 subfamily J member 2)
- CYSLTR2 (cysteinyl leukotriene receptor 2)
- DAPK1 (death associated protein kinase 1)
- DCAF10 (DDB1 and CUL4 associated factor 10)
- DLGAP4 (DLG associated protein 4)
- DNAH9 (dynein axonemal heavy chain 9)
- DYNC2LI1 (dynein cytoplasmic 2 light intermediate chain 1)
- EBP (EBP cholestenol delta-isomerase)
- EI24 (EI24 autophagy associated transmembrane protein)
- EPHA3 (EPH receptor A3)
- EPOR (erythropoietin receptor)
- GAR1 (GAR1 ribonucleoprotein)
- GGCX (gamma-glutamyl carboxylase)
- GREM2 (gremlin 2, DAN family BMP antagonist)
- GRID2 (glutamate ionotropic receptor delta type subunit 2)
- HFE (homeostatic iron regulator)
- HSD17B11 (hydroxysteroid 17-beta dehydrogenase 11)
- JMJD7 (jumonji domain containing 7)
- JUN (Jun proto-oncogene, AP-1 transcription factor subunit)
- MAIP1 (matrix AAA peptidase interacting protein 1)
- MNAT1 (MNAT1 component of CDK activating kinase)
- MVB12B (multivesicular body subunit 12B)
- NPRL3 (NPR3 like, GATOR1 complex subunit)
- NQO2 (N-ribosyldihydronicotinamide:quinone dehydrogenase 2)
- PCDH7 (protocadherin 7)
- PDE4DIP (phosphodiesterase 4D interacting protein)
- PKP3 (plakophilin 3)
- PPARG (peroxisome proliferator activated receptor gamma)
- PTK2B (protein tyrosine kinase 2 beta)
- RBM15B (RNA binding motif protein 15B)
- SLC27A3 (solute carrier family 27 member 3)
- SNCA (synuclein alpha)
- STX1A (syntaxin 1A)
- STXBP2 (syntaxin binding protein 2)
- TDRD3 (tudor domain containing 3)
- TMEM97 (transmembrane protein 97)
- TRIM13 (tripartite motif containing 13)
- UBE2C (ubiquitin conjugating enzyme E2 C)
- ZNF287 (zinc finger protein 287)

Down-regulated or lower (22):
POP4, HLA-DMA, PTPN1, GATA3, INPP1, SMNDC1, RFX5, AURKA, ATP6V1D, BZW1, MTERF3, ZNF586, MELK, LINC01565, IGHM, LDAH, DPH2, PRDX6, COL11A2, DHRS2, PIGB, KLHL21
